# LJP008 A375 24H-vorinostat-10

Organism: Homo sapiens
Source: Enrichr library LINCS L1000 Chem Pert
Set type: genes differentially expressed after treatment with a drug or compound
Resource: https://clue.io/

Up-regulated or higher (203):
MMP1 PBXIP1 MGST3 ADH1B BIRC3 TRIB2 PIK3R3 KDELR3 G6PD DHCR7 PALLD IL6ST SEPTIN6 SAT1 CLGN TSPAN13 P4HA2 TCIM SPP1 BLVRB LIPG KDM5B GLRX ENPP4 FADS3
GALNT10 PRSS3 TM7SF2 CARMIL1 ISG15 PLK2 MMD TCTA PEG10 VAT1 PLA2G2A MVP PCMT1 SUSD4 CCNG2 ST3GAL5 TSPAN7 TNIK ZMAT3 TGFBR2 EZR STAT1 HMOX1 CHGB CDKN1C
FOLR1 CITED2 PRKAR2B RBKS PTPN1 CCN1 ENPP1 MS4A4A KIAA0485 NOSIP HMGCS1 PDK4 ABCA8 SURF1 PDLIM5 MAN1A1 ATP1B1 PIK3R4 ATF3 CHMP1B DUSP5 CYP51A1 KCNK3 MAN2B1 SYT1
SLC46A3 PTN COG5 MPC2 DUSP1 G0S2 UCHL1 RHOV NFIL3 RBP1 ATP6V1D MIR22HG FUCA1 TMEM100 AOX1 WIPI1 UCP2 GPX3 LRBA SCD MGP BZW2 CYB5R1 TMEM135 POR
MYO1B POLD4 DNAJB4 COBL CD55 BAG2 HBP1 PRDX2 RRAD MICA PDZD2 BTG2 ADGRF5 CAV2 RHOB MTUS1 ADIRF JAG1 TPD52L1 ASMTL H1-2 INSIG1 JUNB GADD45B IFI30
SSR3 PMAIP1 ME1 HBB FOXO4 TNC AQP1 H2AC6 HOOK2 SCG2 C1QA TRIM33 ATP1A1 ISOC1 ADGRG2 CD24 SQSTM1 DCN CIB1 DNAJB9 MSMO1 NHERF1 ARHGAP29 LGMN BHLHE40
MAF EIF5A LXN CTH PSAP TES DNAJC6 F2RL1 DSTN AKR1C2 NEAT1 CYB5A AKR1B10 IFI6 RGS2 POP5 HSPB8 GSTA4 LIPA LDLR AKR1C1 ALDOC CHIC2 ODC1 REEP1
PCDH9 H2BC5 ACBD3 PAPSS2 EPHX1 EFNB2 NR4A2 MMP3 HSPA12A CASP7 LBH CDKN1A THBD RRAGD AREG TNS1 OSMR IDS ITM2A H4C8 JPT1 IDI1 ABCC3 TSPYL1 NPC1
LGR4 DNAJB1 ZFP36

Down-regulated or lower (145):
ACTN1, ADGRA3, ADI1, ALCAM, ALDH5A1, AUTS2, AZU1, BCHE, BCLAF1, BIRC5, C2CD5, CAPN2, CCNA2, CCNB2, CCND1, CCNE2, CDC25A, CDK1, CDK2AP1, CENPU, CHD1L, CHEK1, COL4A1, COL4A2, COL4A6,
COL5A2, COL6A1, COL6A2, COL9A3, CRISP3, CSE1L, DCK, DCTD, DEK, DPH2, ELANE, ERBB3, FARP1, FGFR2, FKBP11, FOSL1, FOXM1, FST, FSTL1, FXYD3, GABRP, GINS2, GRWD1, GSAP, GTSE1,
H2BC8, HDGF, HGSNAT, HMGA2, HMGB1, HMGB2, HNMT, HNRNPA3, HNRNPH3, HOXA10, HOXB2, HOXB6, HOXB7, HSD17B11, HSPD1, IFI16, IFITM2, IFITM3, IGFBP7, INAVA, IRAK3, ITGB5, JCHAIN, KANK1, KIAA0930,
KIF11, KIF20A, KIF23, LAMC1, LOXL2, LTF, MAD2L1, MAFF, MCM5, MECOM, MELK, MICALL1, MLLT11, MMP9, MOK, MRPL15, NDC80, NETO2, NID1, NREP, NSMAF, OBSL1, PBK, PCLAF, PEA15,
PLBD1, PLK1, POLE2, PON2, PPIB, PPP1R14B, PSMB8, QKI, RAD51AP1, RAD54B, RCN1, RNH1, RRM2, SERPINH1, SLC16A1, SMC4, SORBS2, SORBS3, SOX17, SPAG7, SPARC, SREK1, SRSF2, SRSF4, SRSF7,
STAG2, SUMO3, SUV39H1, TFDP1, TGFB1I1, TLCD3A, TLR4, TMF1, TNS3, TOP2A, TP53, TSPAN6, TYMS, UBE2C, VGLL4, ZEB1, ZFP36L2, ZMYND11, ZNF512B, ZWINT
